# Environmental Code Tunes Shape GSE121485 1

Organism: Homo sapiens
Source: Enrichr library RNAseq Automatic GEO Signatures Human
Set type: genes differentially expressed between conditions of a GEO RNA-seq study

Up-regulated or higher (250):
ZNG1C, STXBP5, TXNDC9, NUP155, CCT6A, CYCS, SUGT1, PGM2, FASTKD2, MRPS17, PHAX, IRS1, TMA7, PAK1IP1, LEO1, ZC3H15, DTNB, TMEM11, SP140L, CCPG1, CHMP2B, RNFT1, RAB27B, ZNF326, NPAS2,
CD177, CACYBP, SNRPA1, SKP2, HSP90AA1, NOP58, LTV1, HLA-V, NDUFV2P1, TRAF5, ADGRA3, BRI3BP, RNF216P1, ETF1, HSPH1, PUM3, ACTBP8, UXS1, HCCS, MAP7D3, PDGFA, EID3, SSR3, KCTD12, MPV17L,
MAK16, KPNA3, TMOD2, NECTIN3, NEDD4, EIF3J, EIF2S1, AC098614.2, AC113404.1, LRRFIP1, PAG1, HARS1, DAAM1, SERAC1, ABCE1, CLSPN, GMNN, NOL10, SFXN1, IDH3A, ACTG1P9, SYAP1, PAX9, LLPH, DLAT,
FAM32A, CYB5D1, EIF5B, C3orf38, ARMC9, HACD3, ABCC2, SLC35G1, SLC25A15, COPS8, PEA15, FAM241B, DNAJC6, FAM47E-STBD1, NQO2, SEPTIN11, CTRL, PPID, MSH2, ANKRD42, VDAC1, NF2, CYB5B, CDC25A, HSPA4,
SIX1, PRMT3, HDAC2, PTGFRN, SLC25A30, UBE2V2, SUB1, RAET1K, MYL12B, XPR1, VOPP1, ENDOD1, SAR1B, MAML2, PPTC7, PLK2, NHSL1, TPM3, SMIM13, FTSJ3, TMX1, SLC1A3, GNPNAT1, JAZF1, DDX24,
AK4, UTP11, SLC7A11, OSBPL6, TMEM33, PTGES3L, UBE2N, TXNRD1, SPAG1, DENR, GPHRB, CPA4, SLC44A1, GCH1, CAPZA1, ARL14EP, HNRNPC, SRPRB, PSMD12, ISM1, ATP6V0A2, ARHGAP26, LPAR3, DDX18, LIMA1,
LDHA, RNASEH1, LDHAP7, UGDH, ATP6V1D, TXNDC17, TARS1, NFIX, GFPT1, HSPA14, LAPTM4A, CBFB, PPARG, MCM10, MIMS1, RPS20P24, ITGB1BP1, EDRF1, CCNYL1, SSR1, MRPL30, OGFOD1, RUNX2, HAUS2, TNPO1,
PLAC8, POLR1B, PTDSS1, CAMTA1, LMBRD1, OBI1, SIRAL1, LRRC8D, SLC12A2, HIGD1A, POLR3G, GPATCH4, GDA, YBX1, MRPL32, FZD3, DNAJA1, DLEU1, RBM8A, OSTM1, RAB7B, CARD16, LIN7C, TWF1, STAMBPL1,
TTL, SGTB, CTC-487M23.8, HTR1D, EIF5A2, SLC25A17, CTD-2545G14.7, SMIM12, NAV1, NAA15, LARP4, PSME3, COMMD3, ACTR3, NOC3L, MTRR, PSMD11, FBXW4P1, CGAS, API5, GDAP2, ELOC, SNRPB2, MTMR2, BRIX1,
KLHL2, MAL2, VN1R83P, RSU1, COL27A1, AGMAT, NOL9, DDX31, SEC23B, ACER3, INO80C, RRP1B, HSPA4L, ALS2, ZNF35, NAA20, NAMPTP1, MTCL1, NOP16, GTF3C6, RNF8, LEPROTL1, FTH1P15, RP11-345J4.5, FOLR1

Down-regulated or lower (250):
HSD17B1, KCNK3, RP11-726G1.1, PRAF2, CTSV, GRB7, NAT14, RDH5, PPP2R3B, RECQL5, FBLN2, IQGAP3, BICRAL, PER1, ZCCHC24, MXD3, CNKSR1, HOXB5, LINC03124, CDON, CALCOCO1, MEF2D, ATG16L2, MSLNL, APOBR,
SIN3A, SNTA1, MACROD1, MAP4K1, VIPR2, ZBTB12, TEX14BP, ARL6IP1, NLGN2, GSE1, SORCS2, PXDN, CEMP1, NEK2, STARD8, SH3BP1, CACNA1G, SCNN1D, SIDT2, GLI4, RTN2, COL1A1, DRD4, LGSN, NOXA1,
DERL3, HLA-DPB1, SVEP1, HACL2, PTPN6, MST1, PAQR6, RP5-966M1.6, C20orf204, HDAC4, RP4-669L17.8, GNB3, CREB3L4, PRDM7, UNC5CL, RP11-723O4.3, HSF4, KIFC1, PAN2, RP11-551L14.8, CRAT, LRRC75B, THBS3, RP4-800G7.2, PCED1A,
BAIAP2L2, LAMA5, GRAMD1A, DUSP8, LMAN1L, MC1R, SEPTIN5, C3, MYOM1, PCSK4, ARRB2, FRMD4A, RP11-551L14.7, TMEM198B, BSDC1, NCAPD2, BRD8, SULF1, HMGCL, SERPINF2, ARHGAP33, SYCE2, SLC12A5, TRAPPC6A, ERMAP,
RP11-566K11.2, NFATC4, TEDC1, ACTMAP, ADAMTS13, ASPRV1, TM7SF2, PBXIP1, ST3GAL3, GTF2IRD2B, DNAL4, ZNF497, BMF, CNTROB, KIF24, OR2A7, RNF150, ADGRG3, MRTFA, ESPL1, GAA, SAXO4, PCYOX1L, METTL27, ATOSA,
ADAMTS10, FARP1, AC138969.4, METTL25B, BTBD2, BAHCC1, RXRB, USP54, P2RY11, ASPSCR1, UBXN6, NPHP4, FBRS, CDCA3, DMPK, PRSS53, RETREG2, CAMKK1, ABCA4, ZGRF1, FAM229A, SRGAP2D, PLIN1, RAB42, LTBP3,
STARD9, C1RL, ZNF414, SOX12, RCCD1, SCARF1, LTB4R, SNHG32, SNED1, ULK1, GRIN2C, YPEL3, ZFPL1, C7orf25, OVGP1, FAM193B, PLA2G6, CTSF, RP11-12J10.3, SPAG4, GTPBP2, TESK2, IL17RC, ACAD10, DNHD1,
RP11-12A20.6, CTDSP2, AGER, TLE6, WNT3, PODNL1, CELSR3, LMNTD2, LIMD2, AOC3, LTBP4, F11R, ASIC3, TUBGCP6, R3HDM2, HINT2, GIGYF1, SLC25A42, ASB16, XXBAC-BPG181B23.6, CHTF18, CDK5RAP3, ICAM5, MBD5, NLGN3,
PARP3, SMPD3, ARHGAP45, COL9A3, SAP30, PPP1R9B, CCDC80, RHBDL1, RALGDS, EEF2, UGT3A1, SLC25A24P2, RAB5B, GUCY2EP, CHMP1B, TPO, PZP2P, KMT5C, NUF2, LRRC32, RGL3, CRB2, ACTG1P17, SPPL2B, PROCA1,
RHPN1, CPLX3, ANKRD20A5P, C9orf152, VMAC, NADK, PHF7, TOP2A, ALDH3B1, ZNF862, PIF1, TROAP, EP300, RHOU, GSDMD, NEURL1B, SLC23A1, CFAP410, CTC1, PLD2, CYB5D2, MTMR11, CDT1, ZNF649, ZNF687

Study: GSE121485
